Organism: Homo sapiens
Source: Harmonizome dataset NIBR DRUG-seq U2OS MoA Box Gene Expression Profiles
Set type: drug perturbation
Association: gene-drug perturbation associations by differential expression of gene following drug perturbation
Measurement: gene expression by RNA-seq

Increased expression (14):
- HSPB1 (heat shock protein family B (small) member 1)
- APRT (adenine phosphoribosyltransferase)
- CSNK2B (casein kinase 2 beta)
- S100A6 (S100 calcium binding protein A6)
- GAPDH (glyceraldehyde-3-phosphate dehydrogenase)
- RPL18A (ribosomal protein L18a)
- RPL18 (ribosomal protein L18)
- LOC112694756 (uncharaterized LOC112694756)
- CCNI (cyclin I)
- RPS19 (ribosomal protein S19)
- ADRM1 (ADRM1 26S proteasome ubiquitin receptor)
- PHPT1 (phosphohistidine phosphatase 1)
- RPS15 (ribosomal protein S15)
- NDUFS5 (NADH:ubiquinone oxidoreductase subunit S5)

Decreased expression (9):
RPL11, NFKBIA, MYL6, MAGED1, LRRC37B, RBPJ, RAMACL, UBAP2, RXYLT1

Gene list: AC-77-BC52_10uM
Dose=10uM, 2-[4-[2-amino-4-(2-methylpropyl)-5-oxo-4H-imidazol-3-yl]-6-anilino-1,3,5-triazin-2-yl]guanidine (Novartis, 25055527)
Link: https://pubchem.ncbi.nlm.nih.gov/compound/25055527
